# BA-09-PG96_0.1uM

Organism: Homo sapiens
Source: Harmonizome dataset NIBR DRUG-seq U2OS MoA Box Gene Expression Profiles
Set type: drug perturbation
Association: gene-drug perturbation associations by differential expression of gene following drug perturbation
Measurement: gene expression by RNA-seq

Dose=0.1uM, GABA(A) BZ Site Receptor Antagonists;Non-Steroidal Antiinflammatory Drugs targeting GABRA1, GABRA2, GABRA3, GABRA4, GABRA5, GABRA6, GABRG2, GABRG1, GABRG3 (Novartis)

Increased expression (57):
- MYL12B (myosin light chain 12B)
- RPS16 (ribosomal protein S16)
- MYL2 (myosin light chain 2)
- RNF181 (ring finger protein 181)
- MT1E (metallothionein 1E)
- MRPL52 (mitochondrial ribosomal protein L52)
- SNRPD2 (small nuclear ribonucleoprotein D2 polypeptide)
- NDUFS8 (NADH:ubiquinone oxidoreductase core subunit S8)
- PPDPF (pancreatic progenitor cell differentiation and proliferation factor)
- RPL37A (ribosomal protein L37a)
- RPS15 (ribosomal protein S15)
- BATF (basic leucine zipper ATF-like transcription factor)
- GSTP1 (glutathione S-transferase pi 1)
- IFI27L2 (interferon alpha inducible protein 27 like 2)
- NDUFA11 (NADH:ubiquinone oxidoreductase subunit A11)
- CDC20 (cell division cycle 20)
- NT5DC2 (5'-nucleotidase domain containing 2)
- NDUFB10 (NADH:ubiquinone oxidoreductase subunit B10)
- ZNF90 (zinc finger protein 90)
- CARD16 (caspase recruitment domain family member 16)
- RPLP0 (ribosomal protein lateral stalk subunit P0)
- ATOX1 (antioxidant 1 copper chaperone)
- ATP13A5 (ATPase 13A5)
- POLA2 (DNA polymerase alpha 2, accessory subunit)
- FAU (FAU ubiquitin like and ribosomal protein S30 fusion)
- S100A2 (S100 calcium binding protein A2)
- RUVBL2 (RuvB like AAA ATPase 2)
- C6orf58 (chromosome 6 open reading frame 58)
- PSMB7 (proteasome 20S subunit beta 7)
- KCNN4 (potassium calcium-activated channel subfamily N member 4)
- UBC (ubiquitin C)
- FBXW5 (F-box and WD repeat domain containing 5)
- PTOV1 (PTOV1 extended AT-hook containing adaptor protein)
- CRYAB (crystallin alpha B)
- PSMD12 (proteasome 26S subunit, non-ATPase 12)
- KRT18 (keratin 18)
- CKLF (chemokine like factor)
- RPLP2 (ribosomal protein lateral stalk subunit P2)
- SMG8 (SMG8 nonsense mediated mRNA decay factor)
- PSME2 (proteasome activator subunit 2)
- RPS7 (ribosomal protein S7)
- EIF3B (eukaryotic translation initiation factor 3 subunit B)
- EMP3 (epithelial membrane protein 3 (MAM blood group))
- DENND5A (DENN domain containing 5A)
- SLC38A3 (solute carrier family 38 member 3)
- RPL32 (ribosomal protein L32)
- ROMO1 (reactive oxygen species modulator 1)
- CKMT1B (creatine kinase, mitochondrial 1B)
- RPS5 (ribosomal protein S5)
- PSMB3 (proteasome 20S subunit beta 3)
- SF3B6 (splicing factor 3b subunit 6)
- BUD13 (BUD13 spliceosome associated protein)
- MAGOHB (mago homolog B, exon junction complex subunit)
- SPANXB1 (SPANX family member B1)
- NAA10 (N-alpha-acetyltransferase 10, NatA catalytic subunit)
- NDUFA9 (NADH:ubiquinone oxidoreductase subunit A9)
- PXMP4 (peroxisomal membrane protein 4)

Decreased expression (26):
AP3S1 STMN1 YBX1 VPS72 POGK IDH1 ACAD9 HERPUD1 DHRS2 CKS2 TNFRSF12A ADI1 STX16 ANKRD40 GFM2 USP32 OGA RTF2 NFIB UBE2N PCLAF RBM23 CEP76 RAMP2 IPO7
ACTG1
